# Genes Down-Regulated In Human Granule Cells Vs Basket Cells GSE101912

Organism: Mus musculus
Source: Enrichr library HDSigDB Mouse 2021
Set type: gene signatures collected for Huntington's disease research
Resource: https://www.hdinhd.org/

Genes (619):
Pcp4l1, Grik3, Extl1, Ano7, Endou, Igsf11, Ndel1, Zcchc24, Spns2, Daam2, Csdc2, Slc25a19, Prkar1a, Vdr, Tafa2, Acsl6, Erbb2, Amotl2, Ppox, Vldlr, Plcd3, Tgfb3, Cnp, Mycn, Prcc,
Gng5, Calhm6, Fam72a, Plch1, Mthfd2, Chst2, Sp5, Abat, Lcp1, Tomm40l, Tfap2b, Brf2, Nagpa, Eng, Csrp1, Plekha6, Slc9a7, Galnt16, Hp, Plk1, Dpp6, Skor1, Chdh, Iqck, Tspan6,
Mfn2, Fam78b, Rab7b, Adcy5, Lpl, Ppp2cb, Miat, Sim2, Azin2, Doc2a, Rtkn, Ndufb11b, Ipo5, Arid4a, Myo19, Tmem143, Hrh3, Otub2, Shank2, Glul, Rgma, Insyn1, Saxo5, Cdhr1, Mtmr4,
Plppr4, Adarb2, Lypd3, Slc8a3, Tom1, Klhl1, Dact2, Tnfaip2, Tspoap1, Keap1, Anapc5, Ghr, Igsf3, Whrn, Thumpd1, Rsad2, Kcnab2, Mfap3l, Vps35l, Hspb8, Nectin2, Aqp6, Tmem59, Hikeshi, Dll1,
Heatr1, Frmd3, Cdkn1c, Calml3, Iqgap1, Hs3st5, Eml5, Maoa, Calm3, Chrna3, Arhgap35, Fkbp2, Tub, Gad2, Spock3, Pdzd2, Fcrlb, Lrrc73, Cdc14b, Rab6a, Gspt1, Ercc2, Grhl1, Derl1, Ciita,
Cacfd1, Elmod1, Pcare, Adrb2, Camk2a, Gjb3, Prmt1, Iqsec3, Cmip, Cep43, Irag1, Txlna, Homer3, Camk2n1, Dkk1, Ppp2r1a, Adrb1, Adam11, Fbrs, Iqsec1, Pom121, Gldn, Syn3, Luzp1, Sln,
Map3k9, Kifc3, Hspa1a, Ccnd2, Ephb2, Tns1, Synm, Nipsnap1, Fbxo34, Rgsl1, Vegfa, Lingo3, Bean1, Vill, Timm22, Pcdh10, Ddx5, Pnmt, Eef2kmt, Cerk, Sphk2, Lbx1, Tex47, Aif1l, Pikfyve,
Grm3, Adam12, Ppp1r1b, Gpr161, Lrrc38, Inf2, Wbp1, Bmp2, Tmem63a, Atg9b, Acsbg1, Dmpk, St3gal5, Rora, Cpxm2, Gpr137b, Gria3, Spop, Lrrc34, Golim4, Ndrg1, Ptpn5, Rhoc, Chst3, Shc3,
Gdpd1, Cx3cl1, Cenpn, Ppp1r13b, Cope, Ptpdc1, Rpp25, Tcp11l2, Bhlhe22, Sphk1, Slc1a1, Tfap2a, Ubn1, Gpt2, Snph, Nanos1, Nsg1, Tcf12, Mab21l2, Moxd1, Bmp1, Lbr, Krt74, Hspa1b, Pbx2,
Poll, Vcan, Opn4, Dnajb1, Map6, Cnot12, Celsr2, Trpc5, Fam174b, St6gal2, Hypk, Slc6a2, Lratd2, Gigyf1, Rab3b, Rps19, Neat1, Podxl, Stx18, Tmem71, Ccdc136, Dexi, Adamts4, Ddx49, Liph,
Tlr4, Mul1, Taf1, Tor3a, Dusp10, Tppp3, Phgdh, Tmtc1, Aplp2, Chpf2, Atp8b4, Rffl, Grm8, Dscaml1, Dgkz, Bnip1, S100b, Man2a2, Trim46, Sorcs3, Trpc6, Mob3b, Isg20, Utp25, Cmtm5,
Fut10, Tmem41a, Igfbp3, Wdr73, Slc38a5, Nxnl2, Dusp6, Nrtn, Ctr9, Phldb3, Smim12, Plp1, Gorasp1, Nefl, Nln, Homer2, Mpped2, Il24, Wdr20, Mobp, Nlrc4, Tuft1, Ppp1r17, Prkcg, Grk5,
Elovl5, Gde1, Hmg20b, Tnrc6a, Serpinh1, Ift27, Megf10, Gp2, Prmt8, Septin1, Urm1, Rgs4, Zc3h14, Smyd4, Vps26b, Slc6a1, Dhx38, Stx16, Aprt, Nmt1, Gdf7, Grhpr, Psmb10, Vrk3, Parp11,
Fuz, Sipa1l3, Sec16b, Fbxo32, Rapgef3, Dalrd3, Rrp36, Mtf1, Gadd45a, Pomt1, Grem1, Nectin1, Nr2c2, Mid1ip1, Nav1, Zbtb7b, Cebpb, Pfkfb3, Lmcd1, Apba1, Trit1, Dlc1, Fscn1, Dhodh, Eml2,
Marchf11, Osbpl5, Creb3l4, Asgr1, Chst7, Ptdss2, Tmem231, Vwc2l, Dtx4, Lyrm1, Agfg2, Fkbp9, Psca, Mtcp1, Klhl35, Adamts1, Pde4b, Ajap1, Golph3l, Fbxo2, Cltc, Disp3, Npl, Pmm1, Gpr37l1,
Abcg4, Lhx5, Fam229a, Dagla, Snrpd2, Nt5e, Chp1, Ndufs2, Rfx5, Cebpd, Desi1, Vcf1, Ap2a1, Nasp, Fbxo7, Nhlh1, Usp43, Usp7, Myrf, Miga2, Ttc8, Mgat5b, Kit, Arap3, Spata13,
Glb1l2, Fzd8, Khdrbs2, Dcaf8, Fndc7, Calm2, Nefh, Masp1, Khk, Aldoa, Cgref1, Kcns2, Uqcrc2, Mlycd, Tmem44, Borcs6, Slc12a4, Sdhaf2, Fam181b, Sh2b1, Cd247, Fam170b, Fzr1, Zmiz2, Cdc42ep1,
Frmd5, Parp6, Stat3, Slc24a2, Dhcr7, Elapor1, Arfgap1, Spata46, Cdc73, Trim29, Shisa6, Kirrel3, Plppr5, Rhoq, Ttll3, Unc5d, Gad1, Rbm43, Adgrb1, Lipg, Dapk1, Pbxip1, Asprv1, Mog, Neurog2,
Wfdc1, Enc1, Ttyh1, Elavl4, Fbn1, Ptpn23, Anks3, Tjp2, Syp, Ppp4r4, Hes7, Lratd1, Gfap, Eno1b, Cdc42ep4, Krt71, Mlh1, Wwc1, Rnh1, Pknox2, Ndrg4, Shh, Mapkapk3, Adgrg5, Txndc11,
Plekhh2, Cab39l, Nos1ap, Hcn4, Ier5l, Tom1l1, Adamts2, Myg1, Rgs3, Scel, Mmd, Dhx58, Oxsr1, Gpat2, Loxl2, Ndufs3, Mmab, Myh10, Tmeff1, Apoa1, Htt, Ccp110, Mrpl24, Marchf4, Sema6d,
Nemp1, Mdga2, Obscn, Vamp1, Dcx, Ankrd13a, Chrnb2, Zbtb37, Ppp1r12b, Edar, Ece1, Zfp36l1, Rgs16, Morn4, Tmem127, Stra6, Nomo1, Scgn, Coro7, Sgpl1, Hepacam, Grip1, Arhgap32, Socs2, Zbtb18,
Tmem176a, Rasl10b, Ripor2, Il25, Taf6l, Stmn4, Inppl1, Trappc3, Tomt, Cep295nl, Erg, Cbln2, Gnb5, Mia2, Chd1l, Sort1, Rapgefl1, Rabac1, Anln, Aph1a, Rin2, Gpr17, Adgrg1, Cdk2ap2, Ddx28,
Slc12a5, Kpnb1, Carhsp1, Map1a, Islr2, Scg3, Eloa, Rprm, Cyth1, Rhno1, Lrrc4c, Abhd5, Kcng4, Matn1, Pnma2, Fbxl19, Cog4, Kcnj9, Plxna4, Ttbk2, Rnd2, Ttyh2, Thnsl1, Trim67, Bola2,
Dbt, Rassf5, B4galt5, Prdm8, Grwd1, Ccdc141, Epop, Nkain2, Bcan, Polr3h, Cpa4, Hlf, Slc30a1, Ankrd54, Pih1d2, Slc32a1, Cacng8, Sema4d, Osbpl1a, Fam124b, Atp6v0a1, Nmral1, Ptprk, Mok, Trim32,
Usp31, Fnip2, Galntl6, Drg2, Gpatch3, Arl3, Wasf2, Fndc5, Nos1, Sult1a1, Dennd10, Tyms, Pwwp3b, Ubiad1, Psme3, Rcc1l, Saxo6, Adamts15, Capn5

Study: GSE101912
